Gene list: Belumosudil (mesylate)_CHP-212
Species: Homo sapiens
Database: Harmonizome dataset Tahoe Therapeutics Tahoe 100M Perturbation Atlas
Description: Belumosudil (mesylate) perturbation in CHP-212 cell line (Tahoe Therapeutics)
Set type: drug perturbation
Association: gene-drug perturbation associations by differential expression of gene following drug perturbation
Measurement: gene expression by RNA-seq

Increased expression (100):
VCL, PABPC1, FAM13A, HELZ, P4HB, GBE1, UBR5, VEGFA, PPFIBP1, SPARC, ZNF148, ZSWIM6, MYCN, KTN1, PITPNC1, NDRG1, HILPDA, SOX9, HSP90AA1, LPP, GOLGA4, BNIP3L, INTS6, RAB7A, MARCKS,
KMT2C, MYO1E, DNMBP, HSP90AB1, HIVEP2, IGF2BP3, ASAP1, NCOR2, HNRNPA1, AGAP1, AP1G1, RPS12, STK38L, ZMIZ1, EGR1, RPS2, KDM4C, TRPA1, FER, ZC3HAV1, RB1CC1, SRP54, KDM5B, BCLAF1, RNF150,
FMN1, RPL17-C18orf32, HDGF, MLLT10, PDLIM5, RPL34, RPL37A, PPM1D, IARS2, SEC31A, KMT2E, FERMT2, MED13L, EP300, GAPDH, SSBP3, RPL4, LOC102724023, RPS8, RHOA, CDH10, GAPVD1, POFUT4, PLOD2, YTHDC1,
ZNF532, USP34, DCAF7, CXXC5, JARID2, RFX2, DDIT4, LSM14A, CREBBP, SCFD1, MACF1, PFKFB4, ABL2, OSBP, POTEF, ZFP36L1, RAB30, MYADM, BAZ1A, ELL2, NPM1, NUMB, EXOC4, RPL5, GDF15

Decreased expression (100):
NRG1, LSAMP, DDX1, HSPA5, GULP1, EXT1, IGF2, LIMCH1, FRMD4A, SYT1, COL3A1, NALF1, RBMS3, DLC1, LRFN5, NCAM2, MBD5, PLAT, KLHL13, TRIO, NREP, LGR5, MAP1B, HNRNPU, CEMIP,
GPC5, DDX5, ADGRG6, MAPK10, CADM2, TPST1, PCDH9, AKT3, GARS1, TMTC2, DNAH14, NBEA, SCN9A, GREM2, CD36, CPED1, AFF3, PHF3, ZNF804A, ZFAND3, ACTG1, LRBA, CD55, TENT5A, KCNT2,
NEK7, ANTXR1, HIF1A, AEBP2, PARP14, FOXP1, DKK2, CDK12, TOX, EDEM3, PDE3A, LPIN1, RUNX1, BCAS3, RNF213, ATRNL1, COL4A5, CENPF, AFF4, MAP4, RHOBTB3, DPH6, AOPEP, NAMPT, ANKRD17,
FHIT, CCND1, STK17A, HNRNPD, SCG2, COL4A6, PTPRG, ITGA1, TRMT11, ESRRG, GLCCI1, ZBTB20, PHF14, LRP1B, FNDC3B, GNG2, IL1RAPL1, LINGO2, ZMYM2, YME1L1, ANKRD50, RPL38, TNRC6B, STAT1, PTGS2
